Gene list: 3hr famotidine
Species: Rattus norvegicus
Database: Enrichr library TG GATES 2020
Set type: genes differentially expressed in rat or human cells and tissues after a compound
Resource: https://toxico.nibiohn.go.jp/english/

Genes (65):
- Abcc4 (ATP binding cassette subfamily C member 4)
- Abcg2 (ATP binding cassette subfamily G member 2)
- Ablim3 (actin binding LIM protein family, member 3)
- Acer2 (alkaline ceramidase 2)
- Adora1 (adenosine A1 receptor)
- Akr1b7 (aldo-keto reductase family 1, member B7)
- Amacr (alpha-methylacyl-CoA racemase)
- Aqp1 (aquaporin 1)
- Ca3 (carbonic anhydrase 3)
- Calcrl (calcitonin receptor like receptor)
- Cd24 (CD24 molecule)
- Cdc50b (cell division cycle 50 P4-ATPase accessory subunit B)
- Cdkl5 (cyclin-dependent kinase-like 5)
- Cebpb (CCAAT/enhancer binding protein beta)
- Cimap1b (ciliary microtubule associated protein 1B)
- Coq10b (coenzyme Q10B)
- Cyp7a1 (cytochrome P450 family 7 subfamily A member 1)
- Dact2 (dishevelled-binding antagonist of beta-catenin 2)
- Dnajb6 (DnaJ heat shock protein family (Hsp40) member B6)
- Epb41 (erythrocyte membrane protein band 4.1)
- Eri2 (ERI1 exoribonuclease family member 2)
- Fam89a (family with sequence similarity 89, member A)
- Fnip2 (folliculin interacting protein 2)
- Foxh1 (forkhead box H1)
- Gas5 (growth arrest specific 5)
- Gpam (glycerol-3-phosphate acyltransferase, mitochondrial)
- Homer1 (homer scaffold protein 1)
- Hspa13 (heat shock protein family A (Hsp70) member 13)
- Id2 (inhibitor of DNA binding 2)
- Junb (JunB proto-oncogene, AP-1 transcription factor subunit)
- Klf9 (KLF transcription factor 9)
- LOC100911030
- LOC100912167 (uncharacterized LOC100912167)
- Lox (lysyl oxidase)
- Lpin1 (lipin 1)
- Lpin2 (lipin 2)
- Ltc4s (leukotriene C4 synthase)
- Mfsd2a (MFSD2 lysolipid transporter A, lysophospholipid)
- Mup4l1 (major urinary protein 4 like 1)
- Nrbp2 (nuclear receptor binding protein 2)
- Obp3 (alpha-2u globulin PGCL4)
- Olr59 (olfactory receptor 59)
- Omd (osteomodulin)
- Pfkfb1 (6-phosphofructo-2-kinase/fructose-2,6-biphosphatase 1)
- Prlr (prolactin receptor)
- Procr (protein C receptor)
- Ramac (RNA guanine-7 methyltransferase activating subunit)
- Rasgef1b (RasGEF domain family, member 1B)
- Rbm39 (RNA binding motif protein 39)
- Retsat (retinol saturase)
- Rpp38 (ribonuclease P/MRP subunit p38)
- Slc25a15 (solute carrier family 25 member 15)
- Slc25a32 (solute carrier family 25 member 32)
- Spag9 (sperm associated antigen 9)
- Spring1 (SREBF pathway regulator in golgi 1)
- Sult2a6 (sulfotransferase family 2A, dehydroepiandrosterone (DHEA)-preferring, member 6)
- Tmem144 (transmembrane protein 144)
- Trim24 (tripartite motif-containing 24)
- Tsc22d3 (TSC22 domain family, member 3)
- Ttpal (alpha tocopherol transfer protein like)
- Ubash3a (ubiquitin associated and SH3 domain containing, A)
- Ube2b (ubiquitin-conjugating enzyme E2B)
- Usp2 (ubiquitin specific peptidase 2)
- Xiap (X-linked inhibitor of apoptosis)
- Zfp354a (zinc finger protein 354A)
